# BACH1 (DataSet_01_59)

Organism: Homo sapiens
Source: KnockTF
Method: differential expression after knockdown or knockout of a transcription factor or cofactor; direction is not given

Most changed genes, in the source's order (500):
BACH1, ANXA3, H2AC6, HMOX1, H1-2, SDF2L1, CHAC1, FAR1, PLAAT3, H3C6, CCNJ, TXNIP, CCN1, YTHDF3, NEK7, H2BC5, PCK2, SCG3, ALDH1L2, NHLH2, RBCK1, SLC1A4, TPRG1L, RABGEF1, UXS1,
KIF3A, SH3GL2, TMEM87B, SLC7A11, G3BP2, NCEH1, SLC25A21, PCDH18, TXNRD1, FZD10, CNTLN, CACNA2D3, LATS1, FUBP3, FAM8A1, EEA1, CFAP418, BTG2, PURA, EIF5A2, SYNC, SHISA2, H2BC21, RPS11, ATF2,
DPY19L1, LYSMD3, ANO5, MAP3K9, TSLP, MBD5, PLPP5, LRRC56, GARIN5A, INSIG1, RC3H2, CPEB1, ICAM3, DOCK9, SMYD5, SOBP, KITLG, CITED1, NHSL1, MRNIP, ZNF211, ZC3H6, SMAD5, POLD4, SLC43A1,
JDP2, MTR, ASS1, SLC68A1, TNKS2, MOSPD1, KLHL5, RPL22L1, KCTD12, RNF38, PIM1, PSMB5, SLC3A1, PHF21B, RALGPS2, POM121C, PADI1, LMBRD1, SDHAF2, EGFR, CKAP2L, HERPUD1, MBLAC2, HTRA1, AMN1,
SETD7, SEMA3C, EFNB1, NELL2, ZNF423, ENO2, PDIA4, PSAT1, U2AF1L4, RAB11FIP2, HMGCS1, PRELID3A, SLC16A4, APOBEC3F, GCLM, PFKP, PIGA, GARIN4, ZXDA, PSIP1, KBTBD8, PIP4P2, IL38, BEND6, DERL3,
FEM1B, HOXA13, LONRF2, UNKL, ADM, TGFBR1, BMPR2, DNAJB9, RNF149, HOXA7, GPT2, TRPS1, TMEM175, BCAT2, SGK1, MKX, SERPINF1, ARHGAP42, LHX6, RETSAT, ZNF571, BCHE, VPS37B, TBCEL, ELL2,
LOC389765, ANKRD37, GAB2, C12orf76, PPIF, PON2, ZBTB4, GSTM5, ZDBF2, SYBU, SAMD12, NMI, LGR5, SPSB2, DUSP18, TRIB3, CREB3L2, ERO1B, IGSF10, SNX10, FMR1, SYT1, IDI1, ZEB2, PHLPP2,
HOMER2, APOM, GPRC5C, KRAS, CRIM1, YWHAE, CASP8, BAZ2B, SLC71A2, PBK, H3-3A, ANKRD52, KCTD9, AOPEP, STXBP5, QPCT, EIF4E3, NFYA, GK, HECTD3, EID2B, LONRF1, APOBEC3B, ENPP4, TMEM187,
ZNF148, CELSR3, NUPR1, CTH, FYTTD1, DYNC1LI2, EMID1, H2BC9, OPN3, ERBIN, SEC24D, ATF7, TMEM268, CCN2, ZSCAN16, ITGA2, HSP90B1, THAP2, C8orf34, KCTD21, RPIA, CRELD1, FHDC1, TXN, STS,
DAAM1, BHLHE40, MZT1, CPNE7, TCTN1, NACC2, STYX, RNF182, ZNF536, LDB1, CYP26A1, LARP4, ARHGEF10L, SLC30A5, ZNF565, CHST7, EFHD2, ATP10D, SLC16A6, ZMYND11, CENPK, ZNF3, NKX2-2, KCNQ1DN, ENDOD1,
NOL4, GOLGA1, TMEM65, EIF4E, GMEB1, TMEM9B, VGLL3, EYA3, SFT2D1, ZNF34, MOXD1, MKNK2, IGFBP7, MIB1, TMEM216, PPP1R11, ACSL4, DOCK11, AMOTL2, PIP5K1C, TTPAL, TMEM45A, CLN8, N4BP2, H2BC12,
GJB2, RNASEL, PEX12, NT5C2, CEMIP2, PWWP3B, GPM6B, ERMAP, NR6A1, SQSTM1, GMCL1, CDKN2B, HSPA13, LRCH1, BASP1, SQLE, BPNT2, SLC61A1, GPR137B, LOC100130872, GUCY1A1, UST, SLC16A9, YIPF1, EPHA6,
EIF3C, LGALS3, ANKRD46, ATF3, PRKAA1, C21orf91, C2orf68, EPB41L5, EDIL3, ANGEL2, PGM2L1, JUND, SUMF1, ZNF382, CTXN1, NDFIP1, CEBPB, KANK2, AIRE, WDR7, FAM13C, SLC38A2, CSNK1E, CANT1, UFSP1,
CRISPLD1, IPMK, RABGAP1, FRAT1, CDX2, PICALM, SNX25, DAAM2, IFITM3, MYEF2, LMAN2L, REST, WASHC4, NHLRC3, HECTD2, PLBD2, ARHGEF18, TGOLN2, MCCC2, TNFRSF10D, LIG1, ADCY6, PCDH9, CLU, ATP2C1,
UBL4A, TMTC2, MST1, COMMD10, TTC8, RHBDF1, ZBTB7A, PAQR3, FAT4, F11R, INCENP, SNAPIN, VGLL4, TNFRSF19, GJD2, FRMD5, SLC27A3, STEAP1, PHETA1, PLAC1, APOLD1, PCBP4, HAPLN3, GPCPD1, DTNA,
SLC25A44, PLEKHG4, TAMALIN, H2BC11, CDC42BPB, GTF2A1, DUSP28, GNAL, EML5, PTCH1, UAP1, FAM13B, UTP11, SLC41A2, ZNF23, FLRT3, SPTBN2, SMCHD1, LIF, CPD, CANX, SEL1L, CLSPN, GNPDA1, LTBP1,
IREB2, ZNF480, PRDM13, TMTC4, TFRC, TNRC6A, RNF145, FBXW5, DOCK3, MANF, TRDMT1, TSC22D3, PRSS23, STPG3, SHMT2, PTX3, SLC9A6, PNPLA6, HDDC2, S100A7A, HACD2, TAP1, DSCR10, TMEM200B, CMPK1,
SRPRA, LAYN, CPLX1, ISG15, LOC730101, GPR62, RRAGD, ZKSCAN2, MIR34A, B9D1, BCL6, REEP3, RETREG2, CSPG5, SLC10A7, B4GALT2, SLC66A3, COL27A1, NUP50, GPR157, RIN1, MAN2C1, ALDH16A1, ZNF124, UNC119,
NR1H2, TNIP2, SLC47A1, LRRC49, ATP6V1C1, ZNF134, TMED5, ZNF827, PLAT, MED25, STAU2, TUFT1, RNASEH2A, ATXN1, ENAH, SKAP2, KLHL20, NAF1, MDK, KCNT2, IGF2BP2, CLDN5, ARHGDIA, TMEM127, NKIRAS1,
CLCN2, ASAP3, WIPI1, SH3YL1, SGCE, ATP6V1E2, MAPK8, MAP1B, ANKRD22, C6orf52, GADD45A, SMO, SSB, LHX8, C19orf12, SMIM29, TMEM106B, SLC45A4, RMI1, NDUFA8, PICK1, ARHGAP32, HOXA2, CRMP1, ZNF829
